Organism: Homo sapiens
Source: Enrichr library LINCS L1000 Chem Pert
Set type: genes differentially expressed after treatment with a drug or compound
Resource: https://clue.io/

Up-regulated or higher (37):
ACAA2, ACTG1, ACTL7A, APOF, ARHGAP19, ASIC2, CD40, CDK1, COPZ1, DNAJC16, DTNA, EHMT1, GAPDH, GJB3, IBTK, IL6ST, IMPDH1, KRT19P2, MAP2K7, NOX1, NR3C1, NR3C2, NRP1, PIGF, PPAN,
PPP2R5D, PRDM16, PRKX, PTMA, PTPN21, RASA1, RFC5, TFAP2A, TGM2, ZNF232, ZSCAN18, ZSCAN2

Down-regulated or lower (15):
- ALDH4A1 (aldehyde dehydrogenase 4 family member A1)
- AMBN (ameloblastin)
- ATP2B2 (ATPase plasma membrane Ca2+ transporting 2)
- BNIP3 (BCL2 interacting protein 3)
- CD7 (CD7 molecule)
- CYP3A43 (cytochrome P450 family 3 subfamily A member 43)
- DOK4 (docking protein 4)
- DYNLT3 (dynein light chain Tctex-type 3)
- IL6ST (interleukin 6 cytokine family signal transducer)
- JADE2 (jade family PHD finger 2)
- OPLAH (5-oxoprolinase, ATP-hydrolysing)
- OTUB1 (OTU deubiquitinase, ubiquitin aldehyde binding 1)
- P4HTM (prolyl 4-hydroxylase, transmembrane)
- PAIP1 (poly(A) binding protein interacting protein 1)
- ST6GAL1 (ST6 beta-galactoside alpha-2,6-sialyltransferase 1)

Gene list: CPC007 HT29 6H-BRD-K75644678-10.0
